Set: CPC014 HEPG2 6H-hy-10459-10.0
Species: Homo sapiens
Database: Enrichr library LINCS L1000 Chem Pert
Set type: genes differentially expressed after treatment with a drug or compound
Resource: https://clue.io/

Up-regulated or higher (110):
- PNOC (prepronociceptin)
- OGT (O-linked N-acetylglucosamine (GlcNAc) transferase)
- LOC145678
- LYST (lysosomal trafficking regulator)
- TMEM62 (transmembrane protein 62)
- ZNF512B (zinc finger protein 512B)
- TANK (TRAF family member associated NFKB activator)
- NR3C1 (nuclear receptor subfamily 3 group C member 1)
- ABR (ABR activator of RhoGEF and GTPase)
- TGM2 (transglutaminase 2)
- PTPRC (protein tyrosine phosphatase receptor type C)
- CCT8 (chaperonin containing TCP1 subunit 8)
- SPICE1 (spindle and centriole associated protein 1)
- TEAD3 (TEA domain transcription factor 3)
- IQGAP1 (IQ motif containing GTPase activating protein 1)
- TBC1D1 (TBC1 domain family member 1)
- KHDRBS1 (KH RNA binding domain containing, signal transduction associated 1)
- ZBTB24 (zinc finger and BTB domain containing 24)
- HAVCR1 (hepatitis A virus cellular receptor 1)
- PDGFRL (platelet derived growth factor receptor like)
- LOXL2 (lysyl oxidase like 2)
- CCNC (cyclin C)
- ATXN2L (ataxin 2 like)
- PRAMEF11 (PRAME family member 11)
- ITGA8 (integrin subunit alpha 8)
- ZNF10 (zinc finger protein 10)
- LETM1 (leucine zipper and EF-hand containing transmembrane protein 1)
- COPZ1 (coat protein complex I subunit zeta 1)
- MAP4K5 (mitogen-activated protein kinase kinase kinase kinase 5)
- KHDRBS2 (KH RNA binding domain containing, signal transduction associated 2)
- CCND2 (cyclin D2)
- PPP1R7 (protein phosphatase 1 regulatory subunit 7)
- CLCNKB (chloride voltage-gated channel Kb)
- HNRNPA3 (heterogeneous nuclear ribonucleoprotein A3)
- RTN3 (reticulon 3)
- ZSCAN2 (zinc finger and SCAN domain containing 2)
- ADRA1A (adrenoceptor alpha 1A)
- RETSAT (retinol saturase)
- PRDM5 (PR/SET domain 5)
- EI24 (EI24 autophagy associated transmembrane protein)
- GABRP (gamma-aminobutyric acid type A receptor subunit pi)
- CHML (CHM like Rab escort protein)
- DTNA (dystrobrevin alpha)
- GTF2H2B (general transcription factor IIH subunit 2B (pseudogene))
- PATJ (PATJ crumbs cell polarity complex component)
- ALMS1 (ALMS1 centrosome and basal body associated protein)
- EID1 (EP300 interacting inhibitor of differentiation 1)
- APOA1 (apolipoprotein A1)
- KRT4 (keratin 4)
- KCNQ2 (potassium voltage-gated channel subfamily Q member 2)
- IER3IP1 (immediate early response 3 interacting protein 1)
- NPHS1 (NPHS1 adhesion molecule, nephrin)
- KIF18B (kinesin family member 18B)
- NEUROD6 (neuronal differentiation 6)
- KLHDC8A (kelch domain containing 8A)
- AP2B1 (adaptor related protein complex 2 subunit beta 1)
- POU3F2 (POU class 3 homeobox 2)
- LDOC1 (LDOC1 regulator of NFKB signaling)
- IGHM (immunoglobulin heavy constant mu)
- KCND3 (potassium voltage-gated channel subfamily D member 3)
- F3 (coagulation factor III, tissue factor)
- ATP2A3 (ATPase sarcoplasmic/endoplasmic reticulum Ca2+ transporting 3)
- ACAA2 (acetyl-CoA acyltransferase 2)
- NFE2L1 (NFE2 like bZIP transcription factor 1)
- PPIA (peptidylprolyl isomerase A)
- ITGB4 (integrin subunit beta 4)
- COCH (cochlin)
- NEU2 (neuraminidase 2)
- PPP1R9A (protein phosphatase 1 regulatory subunit 9A)
- PPFIBP2 (PPFIB scaffold protein 2)
- NPY (neuropeptide Y)
- ANXA2P1 (annexin A2 pseudogene 1)
- ANXA2P2 (annexin A2 pseudogene 2)
- FRMPD1 (FERM and PDZ domain containing 1)
- XK (X-linked Kx blood group antigen, Kell and VPS13A binding protein)
- FGFR3 (fibroblast growth factor receptor 3)
- TCP11L1 (t-complex 11 like 1)
- KLK13 (kallikrein related peptidase 13)
- ACOX1 (acyl-CoA oxidase 1)
- RGS9 (regulator of G protein signaling 9)
- IGFALS (insulin like growth factor binding protein acid labile subunit)
- PGM5 (phosphoglucomutase 5)
- IGF2R (insulin like growth factor 2 receptor)
- NR3C2 (nuclear receptor subfamily 3 group C member 2)
- AFF1 (ALF transcription elongation factor 1)
- TOR1AIP1 (torsin 1A interacting protein 1)
- GJB3 (gap junction protein beta 3)
- PHC1 (polyhomeotic homolog 1)
- INPP5B (inositol polyphosphate-5-phosphatase B)
- LOX (lysyl oxidase)
- TG (thyroglobulin)
- NVL (nuclear VCP like)
- SGF29 (SAGA complex associated factor 29)
- WASHC3 (WASH complex subunit 3)
- VAV3 (vav guanine nucleotide exchange factor 3)
- INF2 (inverted formin 2)
- ARHGAP19 (Rho GTPase activating protein 19)
- IL16 (interleukin 16)
- SIGLEC8 (sialic acid binding Ig like lectin 8)
- ARHGAP22 (Rho GTPase activating protein 22)
- RFC5 (replication factor C subunit 5)
- PGGT1B (protein geranylgeranyltransferase type I subunit beta)
- DOCK6 (dedicator of cytokinesis 6)
- UCP3 (uncoupling protein 3)
- ADAM17 (ADAM metallopeptidase domain 17)
- TM9SF1 (transmembrane 9 superfamily member 1)
- KAZN (kazrin, periplakin interacting protein)
- NOS2 (nitric oxide synthase 2)
- JUN (Jun proto-oncogene, AP-1 transcription factor subunit)
- URI1 (URI1 prefoldin like chaperone)

Down-regulated or lower (127):
- A1CF (APOBEC1 complementation factor)
- ACAT1 (acetyl-CoA acetyltransferase 1)
- ACO1 (aconitase 1)
- AKT3 (AKT serine/threonine kinase 3)
- AP3S2 (adaptor related protein complex 3 subunit sigma 2)
- APBA1 (amyloid beta precursor protein binding family A member 1)
- APEH (acylaminoacyl-peptide hydrolase)
- APOC4 (apolipoprotein C4)
- APOE (apolipoprotein E)
- APRT (adenine phosphoribosyltransferase)
- ARHGAP25 (Rho GTPase activating protein 25)
- ARL4D (ARF like GTPase 4D)
- ARPC2 (actin related protein 2/3 complex subunit 2)
- ASGR2 (asialoglycoprotein receptor 2)
- ATP8A1 (ATPase phospholipid transporting 8A1)
- ATP8B4 (ATPase phospholipid transporting 8B4 (putative))
- ATXN7L1 (ataxin 7 like 1)
- BABAM2 (BRISC and BRCA1 A complex member 2)
- BLOC1S1 (biogenesis of lysosomal organelles complex 1 subunit 1)
- BMP10 (bone morphogenetic protein 10)
- BMP15 (bone morphogenetic protein 15)
- BRCA2 (BRCA2 DNA repair associated)
- BSPRY (B-box and SPRY domain containing)
- C1orf35 (chromosome 1 open reading frame 35)
- CACNB1 (calcium voltage-gated channel auxiliary subunit beta 1)
- CASP3 (caspase 3)
- CBR3 (carbonyl reductase 3)
- CCDC33 (coiled-coil domain containing 33)
- CCDC40 (coiled-coil domain 40 molecular ruler complex subunit)
- CCHCR1 (coiled-coil alpha-helical rod protein 1)
- CCL5 (C-C motif chemokine ligand 5)
- CCND3 (cyclin D3)
- CD163 (CD163 molecule)
- CD6 (CD6 molecule)
- CELSR1 (cadherin EGF LAG seven-pass G-type receptor 1)
- CENPC (centromere protein C)
- CEP83 (centrosomal protein 83)
- CHI3L1 (chitinase 3 like 1)
- CHIC2 (cysteine rich hydrophobic domain 2)
- CIB2 (calcium and integrin binding family member 2)
- CLDN15 (claudin 15)
- CNTLN (centlein)
- CORO1A (coronin 1A)
- CPN2 (carboxypeptidase N subunit 2)
- CRB1 (crumbs cell polarity complex component 1)
- CROCC (ciliary rootlet coiled-coil, rootletin)
- CSPP1 (centrosome and spindle pole associated protein 1)
- CTRL (chymotrypsin like)
- CTSD (cathepsin D)
- CTSH (cathepsin H)
- CYLD (CYLD lysine 63 deubiquitinase)
- CYP27B1 (cytochrome P450 family 27 subfamily B member 1)
- CYP51A1 (cytochrome P450 family 51 subfamily A member 1)
- DAG1 (dystroglycan 1)
- DAXX (death domain associated protein)
- DCAF8 (DDB1 and CUL4 associated factor 8)
- DCN (decorin)
- DCP1A (decapping mRNA 1A)
- DDR1 (discoidin domain receptor tyrosine kinase 1)
- DDR2 (discoidin domain receptor tyrosine kinase 2)
- DEPDC5 (DEP domain containing 5, GATOR1 subcomplex subunit)
- DMAC2L (distal membrane arm assembly component 2 like)
- DNAJA3 (DnaJ heat shock protein family (Hsp40) member A3)
- DNAJB5 (DnaJ heat shock protein family (Hsp40) member B5)
- DNM1 (dynamin 1)
- DR1 (down-regulator of transcription 1)
- DSG2 (desmoglein 2)
- DSN1 (DSN1 component of MIS12 kinetochore complex)
- EED (embryonic ectoderm development)
- EML3 (EMAP like 3)
- ESRRA (estrogen related receptor alpha)
- EWSR1 (EWS RNA binding protein 1)
- FBXL12 (F-box and leucine rich repeat protein 12)
- FBXW2 (F-box and WD repeat domain containing 2)
- FERMT2 (FERM domain containing kindlin 2)
- FKBP4 (FKBP prolyl isomerase 4)
- FOXA2 (forkhead box A2)
- GABRA4 (gamma-aminobutyric acid type A receptor subunit alpha4)
- GATA3 (GATA binding protein 3)
- GNA12 (G protein subunit alpha 12)
- GNAS (GNAS complex locus)
- GOLGA2 (golgin A2)
- GOSR1 (golgi SNAP receptor complex member 1)
- GRIN2C (glutamate ionotropic receptor NMDA type subunit 2C)
- GZMB (granzyme B)
- HCG4B (HLA complex group 4B)
- HCN2 (hyperpolarization activated cyclic nucleotide gated potassium and sodium channel 2)
- HDAC6 (histone deacetylase 6)
- HESX1 (HESX homeobox 1)
- HFE (homeostatic iron regulator)
- HLF (HLF transcription factor, PAR bZIP family member)
- HLTF (helicase like transcription factor)
- HOXD10 (homeobox D10)
- HROB (homologous recombination factor with OB-fold)
- HSPH1 (heat shock protein family H (Hsp110) member 1)
- IARS2 (isoleucyl-tRNA synthetase 2, mitochondrial)
- ICAM3 (intercellular adhesion molecule 3)
- INPP1 (inositol polyphosphate-1-phosphatase)
- JADE2 (jade family PHD finger 2)
- JMJD6 (jumonji domain containing 6, arginine demethylase and lysine hydroxylase)
- KHDC4 (KH domain containing 4, pre-mRNA splicing factor)
- KIF14 (kinesin family member 14)
- KIF5C (kinesin family member 5C)
- KLHL21 (kelch like family member 21)
- MELK (maternal embryonic leucine zipper kinase)
- MNAT1 (MNAT1 component of CDK activating kinase)
- NMT1 (N-myristoyltransferase 1)
- NNT (nicotinamide nucleotide transhydrogenase)
- NPEPL1 (aminopeptidase like 1)
- NRG1 (neuregulin 1)
- OXA1L (OXA1L mitochondrial inner membrane insertase)
- PLXNA1 (plexin A1)
- PSMD2 (proteasome 26S subunit ubiquitin receptor, non-ATPase 2)
- PTK2B (protein tyrosine kinase 2 beta)
- RFPL2 (ret finger protein like 2)
- RHOV (ras homolog family member V)
- RNH1 (ribonuclease/angiogenin inhibitor 1)
- SH3BP5 (SH3 domain binding protein 5)
- SLC22A1 (solute carrier family 22 member 1)
- SMNDC1 (survival motor neuron domain containing 1)
- SPAG7 (sperm associated antigen 7)
- SSTR3 (somatostatin receptor 3)
- STAT3 (signal transducer and activator of transcription 3)
- STAT5B (signal transducer and activator of transcription 5B)
- TMCO1 (transmembrane and coiled-coil domains 1)
- YJU2 (YJU2 splicing factor homolog)
- ZNF586 (zinc finger protein 586)
